Gene set: ERCC4
Species: Homo sapiens
Database: Harmonizome dataset CM4AI KOLF21J CRISPRi Gene Perturbation Atlas
Description: excision repair cross-complementation group 4. The protein encoded by this gene forms a complex with ERCC1 and is involved in the 5' incision made during nucleotide excision repair. This complex is a structure specific DNA repair endonuclease that interacts with EME1. Defects in this gene are a cause of xeroderma pigmentosum complementation group F (XP-F), or xeroderma pigmentosum VI (XP6).[provided by RefSeq, Mar 2009] (NCBI Entrez Gene Database, 2072)
Set type: gene perturbation
Association: gene-gene perturbation associations by differential expression of gene A following perturbation of gene B
Measurement: gene expression by RNA-seq

Increased expression (250):
NPFF, EOLA1, PLEK2, PTH1R, SERPINE1, HGF, LANCL3, TMEM213, C11orf86, KCNN4, PARL, C6orf118, SYT15, TREH, IRGM, CD22, CLRN1, ELF4, SDS, HLA-DPA1, TMC2, SPEGNB, TMEM139, INSL6, OAS3,
SV2C, PCDHB14, PRICKLE4, NANOS3, PGBDF, CTRC, GFRA3, GALNT5, TNNI1, RASA4B, DNASE1L2, TOMM20L, SDR9C7, SPAM1, GPR151, RSPH6A, TBX15, MRPL53, BAAT, FAM216B, C9orf152, CPB1, TTLL2, OCSTAMP, WNT8B,
MUC20, TREML2, B3GNT9, BMP8B, POSTN, PAX7, XCL1, SLC30A4, LRRC61, SSTR5, GPR20, CA1, SP7, TNFAIP3, UBE2U, MMP20, LOC124900192, DIPK2B, DEPP1, FYB1, NECTIN4, ERVW-1, RAG1, YIPF7, C2orf72,
CLDN18, FMO3, CABCOCO1, MPIG6B, CATSPERT, ACKR5, CIMAP2, CIROZ, FAM240A, IHO1, UBE2L5, H2AC1, CHCT1, H2BC3, FOXN4, TMPRSS4, TLR6, PDZK1IP1, MEOX1, THPO, PCDHB13, CFAP141, ACOT4, FPR2, TBX22,
OR5P3, TLR7, GDF10, TRIM31, IGSF23, FAM131C, SAA4, PLB1, PIK3CB, GSC, PIWIL1, C1QL2, KLRF1, HMGCLL1, RANBP3L, CT55, SAMD9, TCEA3, GAL3ST2, A3GALT2, EPHA10, ZNF366, APOC2, APOH, MBOAT4,
CHRFAM7A, EGR3, GNG8, CALR3, TBC1D26, MESP1, CARD9, EDN1, AQP7, CRYBB2, PCDHGA3, ALDH3B2, ALDH3B1, CD244, LMOD2, OR2F1, ZCCHC12, CHST5, TDRD10, TDRD15, C20orf144, HPD, BPIFB1, C2orf66, SCML4,
LRRC15, DUOX2, SP100, CHD5, KRTAP4-1, EVI2A, SMPD1, CITED1, CHTF8, SOSTDC1, PCDHAC2, PITX2, HES2, BTG4, ITGAM, EIF4E1B, PODNL1, PHF5A, ITIH3, NMUR1, OR52N2, ASCL1, ANKRD30A, IL17D, ADAM21,
PSMA8, GALNT15, CSDC2, TBX2, GH1, PXT1, HLA-G, PPY, ADGRF5, CDH17, COL8A2, ZFP36L2, GSS, SEPTIN4, CD99L2, ZFP36, EFL1, SMIM18, SULF2, KRT18, ROBO2, ATF7IP2, VWA1, ATP5MJ, DTX2,
ZSWIM7, CDHR3, THRB, RCCD1, CCSAP, RGL1, BCO2, NDUFV2, CDH18, ZBTB41, ENTPD7, TMEM17, ASIP, CCDC47, ZFP64, MAP3K4-AS1, SH3RF1, CD8B, SLC61A1, ABCA5, HECTD1, KTI12, IFI30, GARIN1B, ZDHHC13,
DGCR6L, P3H1, RIC8B, GNG3, GAS2L1, LRRFIP2, BUB1B, OXCT1, WHRN, GRIK1, CRPPA, ZNF22, CDS1, SPG11, ADCK5, THEMIS2, HPCAL1, SLC12A7, TTF2, NR2F6, VCL, RASSF3, KDM8, SUOX, CDS2

Decreased expression (107):
ZNF599 C2 ZNF165 MANEAL MEIS2 SBSPON SFN TNS2 TMEM191C FER TRPC3 IL11RA SLC4A9 LAMP5 SCTR QRFPR NPR2 CBY3 RGPD4 OVCH1 LHX6 CALY TDRD1 BMP8A ALDH1A2
CLIP4 CATSPER4 CFAP144 PSORS1C1 CDCA4 DND1 MYORG CDH22 SERPINB8 MEIS1 AANAT C20orf203 CXCL17 COL11A2 TTYH2 TPTE FBXO32 LAMA4 CMKLR1 PROC CPLANE2 AARD THAP8 ZNF764 ARSD
TRAF5 USP27X ASIC1 NALCN ONECUT2 TRMT5 GPR18 RNPEPL1 ASPN SEMA4A DTD2 TEP1 ZC2HC1C AURKC PNCK FOXO4 NCOA4 CHN1 RNF4 JPH3 PPIL6 GPCPD1 BACH1 POLA1 MAFB
MMP24OS C13orf42 SBF2 TSLIG1 KCNK2 PNMA8A ZNF736 CSTF2T CORO1A KATNAL1 CDK19 EDEM1 CHKA SOD1 RUSF1 GON7 ZNF630 TMEM205 PHACTR1 HNRNPDL NTRK3 SARS1 TFDP1 MBD1 RBL1
SACM1L MEIS3 NEXMIF CAPN7 CLMB GPX4 N4BP3
